# Up-regulated Genes In The Heart Of Dox Treated FRDAkd Vs WT Mice At 20 Wk GSE98790

Organism: Mus musculus
Source: Enrichr library HDSigDB Mouse 2021
Set type: gene signatures collected for Huntington's disease research
Resource: https://www.hdinhd.org/

Genes (250):
Ecm1, Cd44, Mfap5, Atp6ap2, Rbms3, Atf4, Adamts2, Nacad, Tyrobp, Sirpa, Cmtm3, Cytip, Tbxas1, Svep1, Psat1, Arhgap30, Cd68, Clba1, Ahnak2, Arrdc4, Nfkbiz, Gusb, Kcnk6, Rhoc, Htatip2,
Epdr1, Meox1, Serpinf1, Actb, Cd86, Cotl1, Lat2, C1qb, Myo1f, Cdkn1a, Prkcb, Slc48a1, Fpr-rs7, Grn, Pld4, Wt1, Asns, Hmgn3, Lcp1, Stab1, Tgfbr1, Tgfbr2, C4b, Maged2, Slc11a1,
Ifitm2, Pip4k2a, B2m, Apoe, Spon2, Timp1, Slc7a5, Ctsz, Fcgr2b, Snx10, Slc15a3, Nedd9, St6gal1, Ly6e, Arl6ip1, Hmox1, Mthfd2, Egfr, Cox6a1, Sash3, Litaf, Pmp22, Cstb, Bgn, Mmp14,
P2ry13, Cyba, Asah1, Cyb5r1, Casp1, Unc93b1, Anxa5, Sh3pxd2b, Anxa3, Pamr1, Igf1, Cbr3, Tmem100, Vcam1, Chac1, Ncf4, Vasn, Coro1b, Sh3bgrl3, Ctsb, Tubb2b, Sh3bp2, Clec4d, Gmfg, Ptpn6,
Cd82, Rab8b, Marcks, Arl6, C1qa, Arl11, Atp6v1h, Osmr, Thbs2, Pmm1, Blvrb, Usp18, Fxyd5, Ms4a7, Slc6a9, Cyth3, S100a6, Hfe, Scara3, Hexb, Man2b1, Slamf9, Pacrg, Ctsh, Chsy1,
Lmna, Rab32, Aldh18a1, Arpc1b, Mrc1, Adgre1, Aup1, Samd9l, Cavin3, Cfp, Hvcn1, Pros1, Ccl4, Nubp1, Capg, Tnxb, Alox5ap, Egr1, Dcn, Ly86, Mfsd1, Icam1, Dab2, Phgdh, C2,
Stk17b, Fstl1, Cxcl3, Coro1a, Emp1, Apod, Serping1, Nckap1l, Gdf15, Zyx, Gnptg, Mmp2, Slc40a1, Sparc, Skap2, Nme1, Vim, Soat1, Laptm5, Pgam1, Faap20, Uap1l1, Lpxn, Rassf5, Evi5,
Vat1, Triqk, Hmgn5, Inhba, Chchd6, Lrp12, Col14a1, Tlr7, Sh3bgrl, Cd52, Sdcbp, Lgmn, Psmd14, Mfap2, Selplg, Sema3f, Trem2, Spg21, Axl, Plac8, Sat1, Ctsa, Aif1, Antxr1, Wls,
Trib3, Mllt11, Aebp1, Ccn4, Vsig4, Psip1, Lgals3bp, C1qc, Pcolce, Shisa5, Bin1, Ccl8, Ppp1r15a, Btk, Stbd1, Lamp2, Phlda3, Slc7a3, Srxn1, Folr2, Ifi30, Eif4a1, Ctss, Tmsb10, Sfrp2,
Cxcl16, Acer3, Rap1b, Loxl1, Arpc5, Nme5, Flna, Ednrb, P2ry6, Nupr1, Pld3, Cd84, Emp3, Gng2, Srpx, Tlr2, Srd5a3, Dpp7, Gpnmb, Atf5, Lhfpl2, Hexa, Timmdc1, Sla, Lgals3

Study: GSE98790
